# H2AZ Embryonic stem cells Knockdown GSE40065

Organism: Mus musculus
Source: Enrichr library RNA-Seq Disease Gene and Drug Signatures from GEO
Set type: genes differentially expressed between conditions of a GEO RNA-seq study
Resource: http://www.ncbi.nlm.nih.gov/geo/

Up-regulated or higher (498):
Abce1, Acaca, Acat2, Acly, Acsl4, Actg1, Adh5, Afdn, Aff4, Ahctf1, Ahcyl1, Ajuba, Akap12, Aldoa, Alkbh5, Alyref, Amn, Amot, Ankrd17, Anp32b, Anp32e, Ap1g1, Api5, Apob, Appbp2,
Arglu1, Arid1a, Asah1, Atad1, Atad2, Atic, Atp13a3, Atp2a2, Atp6v0a1, Atp6v1b2, Atrx, Bag4, Bend3, Bex4, Bnip3, Bsg, Btaf1, Bzw1, Ca4, Calm1, Calr, Canx, Caprin1, Cbx1, Ccnb1,
Ccne1, Ccng1, Cct2, Cct8, Cd2ap, Cdc42, Cdv3, Celf1, Cfdp1, Chd1, Ckap4, Ckap5, Clcn5, Cldn6, Clic6, Clip1, Cltc, Cmah, Cmtm4, Cndp2, Cnot1, Col4a1, Col4a2, Colgalt1, Copa,
Copb2, Cpne1, Cpsf6, Creb1, Cse1l, Csnk2a1, Ctcf, Ctnnb1, Ctsa, Ctsc, Ctsh, Ctsl, Ctsz, Cubn, Cyb5b, Cyp51, Nopchap1, Dab2, Ddx1, Ddx17, Ddx19a, Ddx21, Ddx39a, Ddx3x, Ddx46,
Ddx5, Ddx6, Dek, Dhcr24, Dhx15, Dhx9, Dido1, Dnaja1, Dnaja2, Dnajc11, Dnajc2, Dnmt3b, Dpp4, Dsg2, Dut, E2f4, Ebna1bp2, Ect2, Egln1, Eif1ax, Eif2s3x, Eif3a, Eif3b, Eif3j2, Eif4a1,
Eif4b, Eif4e, Eif4g1, Eif4g2, Eif4h, Eif5, Eif5a, Eif5b, Emb, Enah, Epcam, Epha2, Eprs1, Ero1a, Etf1, Evi5, Ewsr1, Fabp3, Fam169a, Fasn, Fdft1, Fdps, Fkbp1a, Flnb, Fnbp1l,
Foxq1, Fubp1, Fxr1, G2e3, G3bp1, Gapdh, Gata4, Gcsh, Gga2, Gja1, Glul, Gm10259, Gm12191, Gm13461, Gm15459, Gm15542, Gm21596, Zbed6, Gm4204, Gm4617, Gm4735, Gm5641, Gm6682, Gm6863, Gm9531,
Gm9800, Gmps, Gnai3, Gnpat, Golgb1, Gpc3, Grb10, Gspt1, Gsr, Gtf2e2, Gtpbp4, H2-K1, Hdlbp, Heatr1, Hells, Hkdc1, Hmgb1, Hmgb2, Hmgcr, Hmgcs1, Hmgn1, Hnrnpa1, Hnrnpa2b1, Hnrnpa3, Hnrnpab,
Hnrnpc, Hnrnpf, Hnrnph1, Hnrnph2, Hnrnph3, Hnrnpk, Hnrnpm, Hnrnpu, Hsp90aa1, Hsp90ab1, Hsp90b1, Hspa4, Hspa5, Hspa8, Hspa9, Hspd1, Hspg2, Hsph1, Huwe1, Hyou1, Iars1, Ide, Idi1, Ifi30, Igf2bp2,
Ina, Insig1, Ipo5, Ipo7, Isyna1, Itgb1, Ivns1abp, Jmjd6, Khdrbs1, Kif5b, Kpnb1, Ktn1, L1td1, Lama1, Lamb1, Lamc1, Lamp1, Larp1, Larp4, Lars1, Lars2, Lbr, Ldha, Ldlr, Lgmn,
Lin28a, Loxl2, Lrp2, Lrpap1, Lrpprc, Lrrc59, Lss, Luc7l3, Mak16, Manf, Mapk1ip1l, Mapk6, Mat2a, Mdn1, Me1, Me2, Metap2, Mfsd1, Mki67, Morf4l2, Msh2, Msh6, Msmo1, Mthfd1l, Mttp,
Mvd, Myef2, Myo6, Myo7a, N4bp2, Naa15, Naa50, Naca, Naf1, Nampt, Nap1l1, Nars1, Nasp, Nckap1, Nfx1, Nfxl1, Nherf1, Nhp2, Nid2, Nktr, Noc2l, Nolc1, Nono, Nop58, Npl,
Npm1, Nsd1, Nsd2, Nsun2, Nucleolin, Nudc, Nup153, Odc1, Ogt, Ostc, Otud4, P4ha1, P4hb, Pa2g4, Papola, Pdap1, Pdcd4, Pdgfra, Pdia3, Pdia6, Pdk1, Pds5a, Pfkl, Pfkm, Pgam1,
Pgk1, Pgk1-rs7, Pgm2, Phb1, Phgdh, Gpi1, Pitpnb, Pkm, Plod2, Pnisr, Pnn, Podxl, Polr2a, Ppia, Ppid, Ppp1cb, Ppp2ca, Ppp4r3a, Prdx1, Prpf4b, Prpf40a, Prrc2c, Prxl2a, Psat1, Psip1,
Psmd1, Psmd7, Psme4, Pten, Ptges3, Pth1r, Ptp4a1, Pum2, Pum3, Qser1, Rab1a, Ran, Ranbp1, Ranbp2, Rangap1, Rbbp4, Rbbp7, Rbm25, Rbm39, Rbpms, Rcc1, Rcn3, Rdx, Rfwd3, Rif1,
Rpl21, Rpl22, Rpl24, Rpl27a, Rpl3, Rps16-ps2, Rps6ka6, Rrbp1, Rrn3, Rsl1d1, Sarnp, Sbno1, Scd1, Scd2, Seh1l, Serpinh1, Set, Sf3b1, Sf3b3, Sfpq, Sh3d19, Skil, Skp1, Slc12a2, Slc16a1,
Slc16a3, Slc2a1, Slc2a3, Slc38a1, Slc38a2, Slc39a8, Slc7a1, Sltm, Smarca5, Smc3, Smg1, Snrpb, Snx2, Snx5, Soat1, Son, Sparc, Spry4, Sqle, Srcap, Srek1, Srgn, Srp68, Srpk1, Srrm2,
Srrt, Srsf1, Srsf10, Srsf11, Srsf2, Srsf3, Srsf5, Srsf6, Srsf7, Ssr1, Ssr3, Ssrp1, St13, Stag2, Stard4, Stip1, Stt3a, Stt3b, Stxbp2, Supt16, Surf4, Tardbp, Tars1, Tasor, Tcerg1,
Tcp1, Tenm3, Tfpi, Tfrc, Tlk1, Tm9sf2, Tmed2, Tmpo, Tnks, Tnks2, Tnpo1, Tomm20, Tomm70a, Top1, Top2a, Tpi1, Tpm3, Tpm4, Tpr, Tra2b, Trh, Trim33, Tsr1, Ttll4, Tuba1a,
Txn1, Uba52, Ubap2l, Ube2d3, Ubqln2, Ubtf, Uimc1, Usp14, Usp7, Vcp, Vdac1, Vdac2, Vps26a, Vps35, Wdfy1, Wdr43, Xpo1, Xpo4, Xpot, Ybx1, Ywhae, Zc3h7b, Zfp207

Down-regulated or lower (497):
Aamp, Aco2, Actb, Actn1, Actn4, Add1, Adgrl1, Adipor1, Aebp2, Aff1, Agrn, Ahdc1, Ahnak, Ahnak2, Aldh2, Alpl, Amotl2, Amt, Anapc5, Anln, Anxa6, Apela, Apoe, Arhgef1, Arhgef18,
Arih2, Arpc1b, Aspm, Ass1, Atf4, Atp5f1a, Atp5f1b, Atxn10, Atxn2l, AW822252, Bag6, Basp1, Bax, Baz2a, Bex3, Bgn, Bicral, Btbd2, Btf3, C2cd5, Cad, Calb1, Cald1, Capns1, Cavin1,
Ccn1, Ccn2, Cct7, Cd81, Cd9, Cdt1, Cemip2, Cfl1, Chchd10, Chd2, Cic, Ckb, Cldn4, Cnn2, Cnn3, Cobl, Col18a1, Cops7a, Cox4i1, Cox6a1, Cripto, Csnk1e, Ctc1, Ctnnal1, Cul4b,
Cul7, Cyb5r3, Cyc1, Dag1, Dctn1, Ddb1, Ddx39b, Dhx16, Dlgap3, Dlgap5, Dnmt1, Dnmt3l, Dock10, Dock5, Dock6, Dppa5a, Drap1, Dst, Dusp1, Dync1h1, Dynll2, Eef1a1, Eef2, Egr1, Eif2s2,
Eif3f, Eif3l, Eif4a2, Elob, Eml2, Erdr1x, Esrrb, Etfb, Etnk1, Exoc4, Ezr, Fblim1, Fbrsl1, Fbxl19, Fgf4, Fgfr1, Fkbp3, Fkbp4, Fkbp9, Flna, Flnc, Fn1, Fnbp1, Fos, Fosb,
Fscn1, Fstl1, Ftl1, Fus, Fxr2, Fzd5, Gabarapl1, Gabbr1, Gadd45a, Gipc1, Glud1, Gm10052, Gm10076, Gm10123, Gm10175, Gm10275, Gm10288, Gm10359, GM10800, GM10801, Atp6-ps, Uba52rt, Gm12671, Gm12918, Gm13340,
Gm13394, Gm14633, Gm15427, Gm15500, Gm15501, Gm17131, Rpl35rt, Gm28438, Gm28661, Gm4149, Gm42669, Gm42927, Gm4366, Gm45038, Gm7336, Gm8355, Gm8730, Gm8797, Gm9385, Gm9794, Gm9843, Gm9892, Gnai2, Gnas, Got1,
Gpx1, Gpx4, Gsta4, H3f3b, Hat1, Hdac6, Hdgf, Hdgfl2, Hic2, Hirip3, HIST1H2AP, Hk1, Hmces, Hmga1, Hmga2, Hmgn5, Hmgxb4, Hnrnpa0, Hnrnpl, Hspb1, Ier2, Ifitm1, Igf2, Impdh2, Inf2,
Inpp5d, Iqgap1, Irf2bpl, Irs2, Itga6, Jun, Jund, Jup, Kank2, Kat6b, Kdm3b, Klf2, Klf4, Klf6, Klf9, Klhl13, Kmt2b, Kmt2d, Kpna2, Lama5, Lap3, Lasp1, Ldb1, Ldhb, Lgals1,
Limk2, Lrp1, Ltbp4, Macf1, Macroh2a1, Man2a1, Map4, Map4k4, Maz, Mcl1, Mcm2, Mcm7, Mdk, Mdm2, Mdm4, Med13l, Megf8, Mfge8, Mib2, Mid1, Mif, Mkrn1, Mlf2, Mov10, Mrc2,
Mrfap1, Msn, mt-Atp6, mt-Co1, mt-Co3, mt-Cytb, mt-Nd1, mt-Nd2, mt-Nd4, mt-Nd5, mt-Nd6, Mt1, Mta3, Mthfd1, Mvp, Mybbp1a, Mybl2, Myh10, Myh9, Mylpf, Myo10, Myof, Nanog, Nav2, Ncapd2,
Ncoa3, Ncor1, Ncor2, Nectin2, Nedd4, Nf2, Nfatc2ip, Nfu1, Nme2, Nop53, Notch3, Nr0b1, Ogdhl, Ostf1, Pabpc1, Pabpn1, Pak2, Parp1, Pcbp1, Pcnt, Pdha1, Peg10, Pfn1, Phb2, Phc1,
Phkg1, Plec, Plekha7, Plin3, Plk2, Pltp, Pml, Pold1, Polr1a, Polr2e, Pou5f1, Ppp1r15a, Ppp2r1a, Ppp2r5c, Prkci, Prrc2a, Prrc2b, Psap, Psmc1, Psrc1, Ptk7, Ptma, Ptms, Ptpa, Ptprf,
Ptprs, Qars1, Rabac1, Rack1, Rad21, Ralbp1, Rarg, Rbfox2, Rbpj, Rbpms2, Rcc2, Rest, Rnf10, Rnf17, Rpap1, Rpl10a-ps1, Rpl13, Rpl13a, Rpl14, Rpl14-ps1, Rpl17, Rpl17-ps8, Rpl18, Rpl18a, Rpl19-ps11,
Rpl23, Rpl23a, Rpl27-ps3, Rpl28-ps1, Rpl29, Rpl30-ps9, Rpl31, Rpl31-ps8, Rpl32, Rpl34, Rpl35a, Rpl36, Rpl36a, Rpl37a, Rpl38, Rpl4, Rpl41, Rpl8, Rpl9, Rplp0, Rplp1, Rplp2, Rps10, Rps11, Rps12-ps3,
Rps14, Rps15, Rps16, Rps17, Rps18, Rps19, Rps2, Rps2-ps10, Rps20, Rps21, Rps23, Rps23-ps1, Rps24, Rps25, Rps26, Rps27a, Rps27rt, Rps28, Rps3, Rps3a1, Rps3a2, Rps4x, Rps4l, Rps5, Rps6,
Rps6-ps4, Rps8, Rps9, Rpsa, Rpsa-ps10, Rtn4, Scrib, Sdc4, Sem1, Setx, Sgk1, Sik1, Sipa1l2, Slc12a7, Slc25a13, Slc25a39, Slc25a4, Slc25a5, Slc38a4, Slx1b, Smarcc1, Smg5, Snrnp70, Sod1, Sorl1,
Sox2, Spp1, Spry2, Sptan1, Sptbn1, Sqstm1, Ssr2, Stmn1, Stox2, Sympk, Taldo1, Tbc1d10b, Tbx3, Tcf7l1, Tcof1, Tet2, Tfcp2l1, Thbs1, Ticrr, Timp2, Tle3, Tle5, Tln1, Tlnrd1, Tm7sf3,
Tmsb10, Tmsb4x, Tns3, Top3b, Topors, Tor1aip1, Trp53, Tpm1, Tpt1, Tpt1-ps3, Trap1a, Trim28, Trip12, Tsc22d1, Tspan9, Tuba1b, Tubb2b, Txnip, Uba1, Ubald2, Ubb, Ubc, Ubr3, Ubr4, Ubr5,
Uhrf1, Ulk1, Usp11, Usp48, Usp5, Usp9x, Utf1, Utrn, Vars1, Vat1, Vim, Wasf2, Wnk1, Ybx3, Ywhag, Ywhaq, Zfp42, Zfp488, Zfp57, Zfp710, Zmym3, Zfp219

Study: GSE40065
